# TRAF3

Organism: Homo sapiens
Source: Harmonizome dataset LINCS L1000 CMAP CRISPR Knockout Consensus Signatures
Set type: gene perturbation
Association: gene-gene associations by differential expression of gene A following perturbation of gene B
Measurement: gene expression by L1000 assay

TNF receptor-associated factor 3. The protein encoded by this gene is a member of the TNF receptor associated factor (TRAF) protein family. TRAF proteins associate with, and mediate the signal transduction from, members of the TNF receptor (TNFR) superfamily. This protein participates in the signal transduction of CD40, a TNFR family member important for the activation of the immune response. This protein is found to be a critical component of the lymphotoxin-beta receptor (LTbetaR) signaling complex, which induces NF-kappaB activation and cell death initiated by LTbeta ligation. Epstein-Barr virus encoded latent infection membrane protein-1 (LMP1) can interact with this and several other members of the TRAF family, which may be essential for the oncogenic effects of LMP1. Several alternatively spliced transcript variants encoding three distinct isoforms have been reported. [provided by RefSeq, Dec 2010] (NCBI Entrez Gene Database, 7187)

Increased expression (248):
KRT14, PTK2, PI3, KRT6A, CD9, S100A7, BAMBI, CSTA, KRT16, SPRR2B, KRT5, SIRT3, S100A10, CA12, KRT13, S100A2, SYNGR3, SPRR1A, IKBKE, KRT6B, PLS3, S100A9, AREG, GALNT1, FABP5,
PHLDA1, HTRA1, SPRR1B, ID3, MMP9, FGFR3, STC2, SFN, CXCL8, KRT17, RHCG, CHI3L2, FXYD2, RGS4, TMEM14A, PLAUR, ASNS, TCL1A, RCAN1, CST7, CHEK2, TRIM29, LEF1, APOBEC3B, EIF2S3,
PTGES, RBM34, CKS2, BIK, FOXD1, COL5A2, BIRC3, CD59, GPRC5A, CYP1A1, SLC25A14, SPRR3, CD27, CYP1B1, KRT15, SERPINB2, ABCC4, CXCL10, WSB2, ADM, GADD45A, UGCG, EREG, EFEMP1, DSP,
PHLDA2, CYFIP1, TM4SF1, NAMPT, PSMB3, CXCL13, SOX9, PRPF4, TUBB2A, CST3, EMP3, FGFBP1, ITGAV, SERPINE2, GZMK, STK17A, GLDC, ANXA1, CASP2, CNN2, GZMB, CCL5, CXCL9, IL2RG, SIK1,
IFT20, JAG1, MARCKSL1, STEAP3, SUPV3L1, SLC2A1, ENC1, ALDH5A1, NAT1, JUP, HOXC10, POU2AF1, GJA1, GRWD1, PTGDS, GLTP, TSPO, COCH, UPK1B, OFD1, FOXC1, PDCD10, COMMD3, DRC9, DSG3,
SERPINB1, CLU, CHPT1, CTSD, NRIP3, MLF1, CIAO3, NDRG1, PITX3, TNFRSF12A, IL32, TOB1, PSPH, C1S, CD3D, FTH1, CD79A, PTPRCAP, AIM2, SCO2, LY6D, RAB9A, RFK, RELB, CD3E,
FOSB, PKM, LYRM4, TRAPPC6A, ANXA2, TWF1, SDHAF3, ANXA2P2, RPS5, GOLT1B, ATP6V1D, BTK, ARPC3, PKP1, NUTF2, NOSIP, VCAM1, ENTPD4, MXRA7, SERPINB9, GSTO1, PRKAR2B, MAL, IL18, CLIC3,
SGK1, TPST2, NDUFB5, DLEU1, DNAJB9, TMEM41B, SERPINB3, IGLL1, RRAS2, SAT1, SPINK5, HDDC2, IL2RB, SMOX, YTHDF1, PLAAT4, ATP6V1F, CTLA4, LTB, ABCG2, NOTCH3, MPC2, STAT1, GZMA, GPX2,
CXCL5, NPC2, EIF3F, SMS, TPSAB1, MET, ITGB3BP, NNMT, ADD2, PMP2, OCRL, CD2, ANO3, CRIPT, SIGLEC15, PRKCI, RBM3, NXT2, ADD3, GALNT10, CTNNB1, TCL1B, H1-2, TMEM9B, SFXN1,
CD58, PHTF2, HACD2, DEF8, IER3IP1, MICB, LRRC17, KRT10, CCNB1, NDUFAF4, BPGM, CD19, IL7R, DEFB4A, NUDT11, SATB2, CNN3, HCCS, KLHL2, LTF, TNFAIP3, COMMD8, PRRG1

Decreased expression (249):
GNAS, GLOD4, A2M, ZDHHC6, PTGIS, CASP10, CPE, PROM1, EGFL6, SCG5, MGLL, NCAM1, STON1, RPS4Y1, KDM5D, PLN, FXYD6, SELENOP, LMO3, TGFBR3, PRDX2, GREM1, DNAJA3, FHL1, CES1,
ADH1B, AOX1, CD40, TIMP3, SFTPA2, RARRES2, IGF1, TNS1, SLIT2, ENPP2, COL4A5, DACH1, RNASE1, PUF60, PAK1, MYH11, CHGB, TMSB15A, GUCY1A1, BCHE, ACTG2, COL4A6, LUM, MAP7, DPT,
LIMCH1, PDZRN3, NDNF, OLFM4, MGP, CADPS2, ZDHHC11, RYBP, ST6GALNAC5, GULP1, LPCAT1, BST2, MYLK, PER3, ADGRF5, ADAMTSL3, POSTN, SFTPB, BAZ2B, ACKR3, SPRY1, TMEM176B, EPB41L3, PCP4, AZGP1,
TFF1, CDC42EP3, KCNN2, ST18, MFAP4, PDLIM3, ARMCX1, MOXD1, KCTD14, RBPMS, DIXDC1, MSLN, TBX3, SLC2A10, SCUBE2, AOC3, RPS6KA2, FAM114A1, MMP2, PRUNE2, CHRDL1, SEZ6L2, ZBTB20, ASS1, SEMA6A,
CLGN, MEIS2, CEP15, NPTX2, HNMT, DPYSL3, ADGRL2, INSR, SETD5, IRS2, MYL9, GOLGA8H, CD36, CD200, KANK2, AKR1C3, MTUS1, LRIG1, NFASC, CD93, GPC3, MAOA, EIF1AY, MX1, DES,
IDH1, ALDH1A2, PBX1, PCSK1, GPX3, MEIS1, TENT5A, ARMCX2, LGALS1, MS4A4A, COLEC12, CPVL, SMARCA1, TMCC1, TENT4A, KCNK3, PLA2G2A, TXNIP, MLPH, PRPF8, FABP4, PDE2A, CPM, SCGB1D2, PLAGL1,
EDNRA, LGALS13, DCHS1, SFRP1, TULP3, EPCAM, DDAH1, COL15A1, NFIB, ESRP1, SLC43A3, MTMR11, FNBP1, DCLK1, DCN, KLF3-AS1, MATN2, INPP5A, MXRA5, SLCO3A1, ARID1A, OGN, FAM117A, QPRT, AQP1,
NAV2, SFTPC, HYOU1, ENPP1, FILIP1L, MFNG, C7, SPARC, ITGA4, NINL, PTPRN2, IL1R1, CREB3L2, SMARCC2, DNMT3A, EXPH5, PLCB4, KCNS3, BEX4, ZHX2, SOX11, PRKACB, DPYD, PHACTR2, UBR4,
TRIP13, CDC25B, SCNN1A, RBPJ, FLRT3, TSPAN8, CCND2, CACNB2, SASH1, RUNX1T1, CD300A, ANGPTL2, WASHC5, FBP1, BTBD3, SDHAP1, SNX7, GSTT1, MPDZ, PLPP3, ENPP4, FOXF1, GAB2, ISL1, DDR2,
SETBP1, COL4A3, PUM1, INTS6, GALNT6, PNMA8A, SLC27A6, ACAD8, WFDC2, FAM193A, SCGB1A1, F13A1, MT1E, GREB1, ANOS1, REEP1, TOX3, NEFH, DAPK1, ARHGEF40, ALDH3A2, SSPN, PBX3, PAFAH1B1

Link: https://ncbi.nlm.nih.gov/gene/7187
